# MCF7 JNJ-26854165 1ΜM 24H

Organism: Homo sapiens
Source: Enrichr library Sciplex Drug Perturbation Signatures 2025
Set type: genes differentially expressed after treatment with a drug or compound
Resource: https://jaspar.elixir.no/

Up-regulated or higher (497):
DDAH1, PRUNE1, NUMB, KLHDC10, KRT18, TPD52L1, AP3B1, R3HDM1, GPR137C, ATRX, ANKRD17, SLC3A2, ATOSA, TUBB4B, H2BC5, STX12, NXNL2, DNAJB6, QKI, ABCG1, MALRD1, PTK2, MYDGF, GOLGA3, CRTC1,
SIK3, EML5, RBM25, FERMT2, UGCG, RBM4, CBX3, ANXA7, FASN, STC2, HSPB1, PIK3C2A, DNM2, SLC6A14, TMED3, TTC3, GAREM1, ELOVL2, CSRP1, TRPM7, UPF3B, HIP1, ARHGAP35, VAV3, EEIG1,
MFGE8, TANK, ZFAND3, FOXJ3, MAML3, MAN1A1, UBA6, RARS1, BPTF, EML4, NMD3, ZNF592, FAM13B, ERBB4, SPTSSB, CUL2, CDK13, ARFGEF1, CDC42EP4, NINJ1, TNKS2, ADAMTS19, PDS5B, SLC24A3, NAA25,
NUP210L, HSP90AA1, JAK1, ZKSCAN1, FAM222B, DNPEP, RDX, XBP1, SSH1, SENP5, R3HDM2, MBD5, EEF1A2, TNPO2, PCSK2, ZBTB7A, HERC4, ERMP1, UBE3C, AK1, ITGA2, KDM6A, ZSWIM5, SLMAP, NHSL1,
ADCY9, SFXN2, STK38, CEP192, GPRC5A, IGFBP5, SDCCAG8, GGA3, SCD, HUWE1, POLR3C, CEP350, PLEKHA1, PSMA4, CASZ1, KIF14, KDM2A, APP, PDZRN3, GOLGB1, CRY1, MYOF, TMEM117, HECTD1, FAF2,
RAD23B, TAOK3, PRKCI, MAN2A1, DDX3X, ZFHX3, NUP153, MAPK3, VPS72, LMBR1, NQO1, FRMD5, DENND1A, BICD1, ENOX2, SPOPL, CREBBP, TMEM131, KRT8, ADIPOR2, AKR1C2, TIAM2, ABAT, TNRC6C, SLC2A1,
PTPN12, TOP2A, CLIC4, SREK1, STMN1, SORT1, MED13L, RTN3, ZHX3, ANKIB1, ARPP19, WDR81, ZMYM4, SLC38A1, TET2, SAMTOR, CORO1B, CCAR1, PCNX1, NAT8, STARD10, PREX1, ACSL3, STAU1, BAZ1A,
MYEF2, THOC1, NRG3, PKIB, ATP6V1H, AKAP11, BMPR2, CERS2, SACS, SEPTIN11, LSG1, RAB3GAP1, ZNF346, RABGAP1, NRIP1, VPS8, PPM1K, COL5A1, ANO10, MLPH, NSD2, TMEM135, CD63, BAMBI, ZNRF1,
CUX1, PPP4R1, OPHN1, TAF7, BAG3, TKT, ZBTB10, NCOA4, GREB1L, FAM107B, GOLGA4, PTPN1, CHD6, BRD10, SLC12A2, TBC1D9, GIPC1, NBEA, LURAP1L, HBS1L, ALCAM, UBE2K, CASK, FNBP4, DIP2B,
EIF4G2, MSI2, PTPRG, HELZ, SF3A1, FREM2, NFAT5, LATS2, RMND1, NR6A1, ELP2, TANC2, CERS4, PHACTR2, COL12A1, SLC38A2, AHCYL2, DNAJC1, DMWD, PLXDC2, ITPRID2, SNX14, PACS1, PIP5K1A, SEC24B,
TUBD1, CNOT4, ARHGAP18, TPD52, PHF21A, CTNNA1, EFCAB14, PLCB1, ARHGAP5, RAD21, TC2N, PDGFA, PGCKA1, PHTF2, TBCK, YY1, TMEM14C, ZMYND11, ZSWIM6, MMAB, TTC6, PKM, SREBF1, IRS1, RGS17,
EPS15, DIDO1, DRAM1, ACIN1, HNRNPR, ARID2, PSMD7, CEP250, KTN1, ADAM17, JARID2, ZNF148, GNGT1, CLDN3, FRYL, SMG1, TM9SF3, RABEP1, MYL12B, CNKSR3, FBP1, UBL4A, LRCH3, ATP1B1, DTNA,
KPNA1, RUNX1, SPIDR, BCAS3, AGFG1, COPB2, PUM2, RAPGEF2, GATAD2B, IFIH1, FLII, MAST4, DCAF5, FIGN, TFAP2C, DDHD1, SLC25A2, N4BP2L2, MAPK9, ZYG11B, SS18L1, SENP2, GOLM2, EMB, ZCCHC7,
GATA3, HIPK1, AKAP9, AVL9, RAPH1, REPS1, TASOR, SQSTM1, KRT19, NAV1, SFXN5, HIF1A, PLCXD3, DCAF7, IRAK1, MAP3K1, DCDC2, HSPH1, BTAF1, AP4E1, MAPKAP1, MAP3K2, UGDH, SOS1, EPHA4,
UBE2H, LYPD6B, DNAJC2, INVS, TINCR, RC3H1, KIAA0513, RGS6, ELOF1, CRAMP1, GNAS, BACE1, WDR20, PPP6R3, KMT2A, ISOC1, SLC19A2, THSD4, HACD2, RAB1A, TBC1D2B, MARVELD3, DST, CUL1, ORAI2,
PTPN13, WWP1, EMC3, PJA2, TMEM64, HADHA, PRRC2C, ANKRD30BL, SAMD12, ZNF425, CFAP161, VPS45, NUCKS1, WWC1, NRCAM, COP1, TRAFD1, GLCCI1, RTCB, MAPK8, INPP4B, VCP, FBXL20, TACC1, MBOAT1,
MACROD2, LUC7L3, BRWD3, TBX2, KLHL36, CPLANE1, USP34, SPIRE1, CCND1, COPE, EHMT1, CHD8, LCOR, BRD3, NEK7, SPTAN1, DGKZ, CEP95, PRR11, ZNF33B, ATP11A, TSC22D2, EIF4G3, PROC, CLIC3,
SLC35E1, MYO6, BIRC6, SHROOM3, FZR1, GINM1, NOL10, PTPRK, LRP1B, ARHGAP24, ARHGEF28, RFX3, KMT2C, DYNC2I1, ATP8B2, H2AC6, EIF2AK2, SCAF8, BCAS4, PSMA3, NR2F2, SGO2, ESR1, STARD13, SNTB2,
PRDX1, SLC25A25, SYNE2, CDC42BPB, EPHA6, MKI67, ARRB1, AP1S3, NCOA6, TRIM33, KPNB1, TRIO, ACAD10, RNF111, ANKRD50, DDX5, ORC5, GPC6, ARHGEF12, PPP6R1, FTSJ3, CENPE, PSMD6, ZFR, SLC9A1,
MED13, ZNF75D, OLA1, GRHL2, ZNF782, GIGYF2, EXOC6B, LAMP2, SRGAP1, N4BP2, IREB2, SLC25A16, XRN1, NRDE2, TNRC18, NCOA3, SFXN1, FBXW11, OSBP2, ARIH1, TMPRSS4, KATNIP

Down-regulated or lower (498):
ACTG1, ACTN1, ADAM15, ADGRG6, ADNP, AGAP1, AGR2, ALG5, ANAPC5, ANXA4, APBB2, APLP2, APOD, APPBP2, APRT, AREG, ARHGEF9, ARL15, ARPC2, ARSD, ARSG, ASAP1, ASAP2, ASF1B, ATAD2,
ATG7, ATP1A4, ATP2A2, ATP2B4, ATP5MC2, ATP6AP1, ATP9A, AUTS2, AZIN1, B2M, B4GALT1, BASP1, BBLN, BCAS1, BICRAL, BMP7, BRCA1, BRIP1, BSG, BTBD7, BTBD9, BTF3L4, BTN3A3, BZW2, C1QTNF6,
CADM1, CADPS2, CALR, CAMK1D, CAMKMT, CANX, CAPZB, CCDC125, CCT5, CD2AP, CD81, CDT1, CENPP, CEP89, CERS6, CFDP1, CGN, CHCHD3, CLEC16A, CLPTM1, CLSTN1, CMIP, CMSS1, CNOT1, COBLL1,
COL18A1, COL4A5, COX6C, CPT1A, CRYBG1, CSDE1, CSE1L, CSTPP1, CTNND2, CTSA, CTSB, CTSD, CUEDC1, CXXC5, CYB561, CYBA, CYRIB, DAAM1, DDX41, DDX50, DDX6, DENND4A, DGKH, DHCR24, DLG5,
DOCK1, DPH6, DSCAM, DSPP, DYNC2I2, DYNLL2, EEF2, EEF2K, EIF1, EIF2A, EIF3B, ELAPOR1, ELOB, ENO1, ENOSF1, ENSA, ENTPD5, EPS15L1, ERBB3, ERH, ESYT1, ESYT2, EVL, EYA2, FAF1,
FAM168B, FANCI, FANCM, FAU, FBXL17, FBXL18, FBXO11, FBXO28, FGF12, FHIT, FLNA, FMN1, FN1, FOXO3, FOXP1, FTH1, FUT8, FXYD3, GABPB1, GAN, GANAB, GAPDH, GARNL3, GFPT1, GFRA1,
GGA2, GLG1, GNB5, GNPDA1, GPAA1, GPATCH2, GPATCH8, GPD2, GREB1, GSE1, GTF3C1, H3-3B, HADHB, HEATR6, HELLS, HLTF, HNRNPA1, HNRNPC, HSP90B1, IDH2, IFI27, IFI6, IFNAR1, IGF1R, IL17RA,
IMMP2L, IQANK1, IQGAP1, ITFG1, ITGB1, ITGB4, ITGB5, ITM2B, IWS1, JMJD1C, JPT2, JUP, KANSL1, KAT6B, KAZN, KCNK6, KDELR1, KDM2B, KIAA0586, KIF23, KRT80, LARP1B, LDLR, LDLRAD4, LGALS3BP,
LIMS1, LMNB1, LMNB2, LOC102724023, LOC112694756, LPP, LRMDA, MAGT1, MAP3K20, MAP4K3, MARK3, MASTL, MBTPS1, MCCC2, MCM10, MDK, METTL2A, MGMT, MICU1, MLEC, MMS19, MROH1, MRPL13, MTA3, MTDH,
MTSS1, MYO10, MYO15B, MYO16, MYO1D, MZT2B, NALF1, NAP1L1, NBAS, NBPF15, NCAM2, NCKAP5, NCOA2, NECTIN2, NF1, NHERF1, NIBAN2, NOL11, NOP58, NPDC1, NRDC, NSD1, NSD3, NSMCE2, NT5C2,
NT5C3A, NUP160, NUP210, NUP98, NVL, ODF2, ORC3, P4HB, PA2G4, PABPC1, PAFAH1B1, PARD3, PARD3B, PARN, PARP4, PBX3, PCBD2, PCDH7, PCED1B, PCM1, PCNX2, PDIA3, PDIA4, PDIA6, PDS5A,
PDXK, PFKFB3, PFN1, PIP4K2A, PITPNC1, PKN2, PLEC, PLXNA4, PMEPA1, POLR1A, POLR2A, POTEF, PPDPF, PPIP5K2, PPP1R21, PPP2R3C, PPP3CA, PPP4R3A, PPP6R2, PRKAR1B, PRKCE, PRKCSH, PRKDC, PRLR, PROSER2,
PSMC5, PTPRF, PTRH2, QTMAN, RAB10, RAB22A, RAB31, RABGAP1L, RACK1, RAD51B, RAD51C, RALY, RANBP17, RBBP7, RBM14-RBM4, RBM15, RBM3, RBM8A, RCC1, RGS3, RHOA, RHOBTB3, RMND5B, RNASE1, RNGTT,
RNPS1, ROBO1, RORA, RPL10A, RPL11, RPL12, RPL13A, RPL14, RPL15, RPL18, RPL18A, RPL19, RPL23A, RPL26, RPL27A, RPL28, RPL29, RPL30, RPL31, RPL32, RPL34, RPL35, RPL35A, RPL36, RPL37,
RPL37A, RPL38, RPL39, RPL4, RPL5, RPL6, RPL7, RPL7A, RPL8, RPLP0, RPLP1, RPLP2, RPS11, RPS12, RPS14, RPS16, RPS17, RPS18, RPS19, RPS2, RPS21, RPS23, RPS24, RPS25, RPS28,
RPS29, RPS3, RPS4X, RPS5, RPS6, RPS7, RPS8, RPS9, RPSA, RSL24D1, SAP30BP, SASH1, SCAMP2, SCAPER, SCARB2, SCUBE2, SDK1, SEC11A, SEC16A, SEMA3B, SERINC5, SERP1, SERPINA3, SFTPA2, SGCG,
SH3D19, SHANK2, SIDT1, SIL1, SIPA1L3, SKA2, SLC39A11, SLC43A2, SLC4A10, SLC7A2, SMARCC2, SMG6, SMIM14, SMURF1, SMYD3, SNX6, SPDEF, SPPL2A, SPTBN1, SPTLC2, SQLE, SRBD1, SRSF2, SSBP3, SSR1,
SSR4, STK24, STRBP, STX8, SUCO, SUMF2, SUPT16H, SVIL, SYNCRIP, SYTL2, TAMM41, TBC1D16, TBL1X, TECR, TENM3, TFF1, THADA, TLN2, TM7SF2, TMBIM6, TMCC1, TMED10, TMEM120B, TMEM150C, TMEM178B,
TMEM179B, TMPO, TMSB10, TMSB4X, TMX1, TOMM20, TOP6BL, TP53, TPBG, TPI1, TPM3, TPT1, TRAP1, TRIM24, TRIM37, TRIM56, TRIM66, TRIP12, TSTD1, TUBB, TULP4, UBA2, UBR3, UBR5, UBTF,
USO1, USP13, UTRN, VCL, VDAC2, VRK3, WARS1, WASF2, WASL, WDPCP, WSB1, WWOX, WWP2, XPO1, YWHAE, YWHAZ, ZDHHC20, ZMYND8, ZNF146, ZNF217, ZNF292, ZNF638, ZRANB3
